Organism: Homo sapiens
Source: Enrichr library LINCS L1000 Chem Pert
Set type: genes differentially expressed after treatment with a drug or compound
Resource: https://clue.io/

Up-regulated or higher (63):
- HSP90B1 (heat shock protein 90 beta family member 1)
- CLN3 (CLN3 lysosomal/endosomal transmembrane protein, battenin)
- PMM2 (phosphomannomutase 2)
- B3GALT1 (beta-1,3-galactosyltransferase 1)
- C11ORF48
- DICER1 (dicer 1, ribonuclease III)
- ZNF586 (zinc finger protein 586)
- CAPZA2 (capping actin protein of muscle Z-line subunit alpha 2)
- DOK5 (docking protein 5)
- CAPRIN1 (cell cycle associated protein 1)
- GFI1 (growth factor independent 1 transcriptional repressor)
- TSPAN3 (tetraspanin 3)
- ERGIC3 (ERGIC and golgi 3)
- KLHL21 (kelch like family member 21)
- HLF (HLF transcription factor, PAR bZIP family member)
- DTL (denticleless E3 ubiquitin protein ligase adapter)
- DAP (death associated protein)
- PTBP2 (polypyrimidine tract binding protein 2)
- LOXL1 (lysyl oxidase like 1)
- CASKIN2 (CASK interacting protein 2)
- ABCA1 (ATP binding cassette subfamily A member 1)
- FN1 (fibronectin 1)
- KHSRP (KH-type splicing regulatory protein)
- SMC1A (structural maintenance of chromosomes 1A)
- ACSL5 (acyl-CoA synthetase long chain family member 5)
- TMEM258 (transmembrane protein 258)
- HEBP1 (heme binding protein 1)
- FH (fumarate hydratase)
- CLDN7 (claudin 7)
- CACFD1 (calcium channel flower domain containing 1)
- EP300 (EP300 lysine acetyltransferase)
- USP14 (ubiquitin specific peptidase 14)
- ACTL6B (actin like 6B)
- APOE (apolipoprotein E)
- PROS1 (protein S)
- CD86 (CD86 molecule)
- HLTF (helicase like transcription factor)
- PTK2B (protein tyrosine kinase 2 beta)
- SYNGR3 (synaptogyrin 3)
- AMZ2 (archaelysin family metallopeptidase 2)
- POLD4 (DNA polymerase delta 4, accessory subunit)
- PHGDH (phosphoglycerate dehydrogenase)
- IGHM (immunoglobulin heavy constant mu)
- ICAM3 (intercellular adhesion molecule 3)
- AMT (aminomethyltransferase)
- DMAC2L (distal membrane arm assembly component 2 like)
- CCR3 (C-C motif chemokine receptor 3)
- MBNL2 (muscleblind like splicing regulator 2)
- ERLIN1 (ER lipid raft associated 1)
- CDHR1 (cadherin related family member 1)
- HSPH1 (heat shock protein family H (Hsp110) member 1)
- ERAP1 (endoplasmic reticulum aminopeptidase 1)
- CEP97 (centrosomal protein 97)
- CD81 (CD81 molecule)
- ALDOB (aldolase, fructose-bisphosphate B)
- BNC2 (basonuclin zinc finger protein 2)
- KANSL1L (KAT8 regulatory NSL complex subunit 1 like)
- ANKRD12 (ankyrin repeat domain 12)
- MELK (maternal embryonic leucine zipper kinase)
- BTN3A3 (butyrophilin subfamily 3 member A3)
- SH3BP5 (SH3 domain binding protein 5)
- AHNAK (AHNAK nucleoprotein)
- CGGBP1 (CGG triplet repeat binding protein 1)

Down-regulated or lower (58):
ABCE1 ADAT1 ADSL AKR1C1 ALDH7A1 ANAPC5 APMAP ARHGAP35 ARL6IP4 AURKA BAG3 BBS7 BCAT1 CAPN9 CCNC CDC14B CHML CNOT3 CNOT8 COPS7B COPS8 CPSF7 CRYZ DDX3X DNAH6
ENPP1 EYA2 FZD9 GFPT1 GGCX HDAC6 HLA-DRA ID4 IGFBP1 ITPR1 KIF3B KRT31 LOC100287483 MAPKAPK2 NOS3 NRG1 NRSN2 NRTN NUS1P3 PLCB3 PREPL RECK SPAG7 SYNRG TACC2
TMEM230 TRPM3 ZNF783 ZNF79 ZNHIT2 ZNHIT6 ZSCAN5A ZSWIM1

Gene list: CPC018 HT29 6H-parthenolide-10.0
